Organism: Homo sapiens
Source: Enrichr library LINCS L1000 Chem Pert
Set type: genes differentially expressed after treatment with a drug or compound
Resource: https://clue.io/

Up-regulated or higher (50):
BEX3, PCSK1, CXADR, GPR37, ALDH2, CPA3, PTP4A1, PRTN3, LIMCH1, SCG5, PCK2, STXBP6, DST, SH3YL1, GPNMB, SNN, TXNRD1, PSAT1, ALDH3A2, BLNK, PBX1, AKR1B10, AUTS2, PHGDH, GOLGA8H,
NEK9, CPS1, DDIT4, SIK1, RAB31, PIK3C2B, SCGB2A1, ASNS, BCL11A, TESC, MS4A3, TACC1, MAP7, CD40, PRKACB, SEL1L3, SELENOP, ENPP2, CAMK2N1, CHI3L1, CXCL13, CLU, CHAC1, LAMP2, CD44

Down-regulated or lower (69):
- SCD (stearoyl-CoA desaturase)
- MSMO1 (methylsterol monooxygenase 1)
- ICAM2 (intercellular adhesion molecule 2)
- LDLR (low density lipoprotein receptor)
- IFI16 (interferon gamma inducible protein 16)
- PHLDA1 (pleckstrin homology like domain family A member 1)
- EGF (epidermal growth factor)
- EMP1 (epithelial membrane protein 1)
- VDR (vitamin D receptor)
- CRYBG1 (crystallin beta-gamma domain containing 1)
- PNMA2 (PNMA family member 2)
- SCN3A (sodium voltage-gated channel alpha subunit 3)
- IGFBP5 (insulin like growth factor binding protein 5)
- MT1F (metallothionein 1F)
- PLA2G2A (phospholipase A2 group IIA)
- ANPEP (alanyl aminopeptidase, membrane)
- MAPK13 (mitogen-activated protein kinase 13)
- CXCL14 (C-X-C motif chemokine ligand 14)
- SLC26A2 (solute carrier family 26 member 2)
- INSIG1 (insulin induced gene 1)
- TM4SF1 (transmembrane 4 L six family member 1)
- FADS1 (fatty acid desaturase 1)
- SLC16A3 (solute carrier family 16 member 3)
- IFI44 (interferon induced protein 44)
- EDN1 (endothelin 1)
- PROM1 (prominin 1)
- CEACAM1 (CEA cell adhesion molecule 1)
- DHCR24 (24-dehydrocholesterol reductase)
- THBS1 (thrombospondin 1)
- RELN (reelin)
- ACSL3 (acyl-CoA synthetase long chain family member 3)
- LEF1 (lymphoid enhancer binding factor 1)
- CCL2 (C-C motif chemokine ligand 2)
- PRSS23 (serine protease 23)
- CYP51A1 (cytochrome P450 family 51 subfamily A member 1)
- MGLL (monoglyceride lipase)
- HMGCR (3-hydroxy-3-methylglutaryl-CoA reductase)
- LGALS3BP (galectin 3 binding protein)
- CXCL1 (C-X-C motif chemokine ligand 1)
- ARHGDIB (Rho GDP dissociation inhibitor beta)
- GLS (glutaminase)
- SORBS3 (sorbin and SH3 domain containing 3)
- PLAT (plasminogen activator, tissue type)
- KRT14 (keratin 14)
- DKK1 (dickkopf Wnt signaling pathway inhibitor 1)
- MOK (MOK protein kinase)
- G0S2 (G0/G1 switch 2)
- LPL (lipoprotein lipase)
- ICAM1 (intercellular adhesion molecule 1)
- KMO (kynurenine 3-monooxygenase)
- FABP7 (fatty acid binding protein 7)
- LPAR6 (lysophosphatidic acid receptor 6)
- CXCL8 (C-X-C motif chemokine ligand 8)
- CDH2 (cadherin 2)
- CCL8 (C-C motif chemokine ligand 8)
- MUC1 (mucin 1, cell surface associated)
- IGFBP3 (insulin like growth factor binding protein 3)
- KRT19 (keratin 19)
- POSTN (periostin)
- CAVIN3 (caveolae associated protein 3)
- APOA2 (apolipoprotein A2)
- SLC25A46 (solute carrier family 25 member 46)
- HMGCS1 (3-hydroxy-3-methylglutaryl-CoA synthase 1)
- ST6GAL1 (ST6 beta-galactoside alpha-2,6-sialyltransferase 1)
- TBX2 (T-box transcription factor 2)
- HSPE1 (heat shock protein family E (Hsp10) member 1)
- VCAN (versican)
- MAL (mal, T cell differentiation protein (MAL blood group))
- IDI1 (isopentenyl-diphosphate delta isomerase 1)

Gene set: LJP005 HA1E 24H-TG-101348-1.11
